# Doxofylline-483 mg/kg in Water-Rat-Heart-5d

Organism: Rattus norvegicus
Source: Enrichr library DrugMatrix
Set type: genes differentially expressed in rat or human cells and tissues after a compound
Resource: https://ntp.niehs.nih.gov/drugmatrix/

Up-regulated or higher (280):
Rpl10a Agrn Mxd4 Cebpd Ndufb10 Kdelr1 Ghdc Egln1 Rrad Bhlhe41 Kgd4 Emc10 Ppp3r1 Dnajc15 Mgat3 Rack1 Lmcd1 Snrpel1 Btg2 Mapk6 Eif4e2 Ucp2 Ppp4r3a Arrdc2 Tomm22
Tln1 Arap1 Cdip1 Rps19 Ifngr1 Chst10 Lmod2 Psmd11 Hnrnpa1 Usp2 Jun Inha Txnip Dstn Tmem82 Ldha Faap24 Cfl1 Per1 Macroh2a1 S100a4 Med1 Mmrn2 Coq3 Itpa
Ndufs7 Trak1 Hacd1 Acad8 Jam2 Tgm2 Stk10 Myadm Nedd8 Tceal9 Acadm Fam111a Slc2a4 Tmed2 Ap1s2 Mcrip2 Rcan2 Tmed9 Col4a5 Gsta2 Atp5po Hmga2 Tpm4 Tbc1d22b Slc4a1ap
Myh9 Hrg C1qbp Pfkm Glod5 Cog2 Gmpr RGD1561181 Sctr Actn2 Uqcrc2 Asic3 Hnrnpm Gypc Fbxw5 Tmem50a Gipc2 Ola1 Fem1b Med25 Smpd1 Pola2 Arf4 Fth1 Fabp1
LOC100125365 Rxrg Dapk1 Cd63 Cyp51 Timm23 Xirp1 Eif5b-ps1 Gpc1 Dlat Penk Nme1 Ankrd10 Smim7 Golga7 S100a9 Flna Zfp219 Apoa1 Agpat1 Pnrc2 Nlgn2 Tmem14c Ppm1a Plin3
Anxa2 Capn15 Sub1 Prdx2 Tacr1 Pdlim1 Pecr Lrpprc Ppp2ca Banf1 Pdlim3 Npepl1 Adora3 Ehd4 Timm13 Trappc2l Osbpl9 Jtb Hspb7 Rock2 Ppif Stradb Grpel1 Phlda3 Pld2
Spink8 Baat Ndel1 Npc2 Gpihbp1 Fmc1 Cmbl Plpp7 Cidea Hadhb Akt1 Cd36 Rpl10 Ppp2r1b Vps25 Icam2 Atp5mc2 Gclm Scn1b Acta1 Tob2 Pdk4 Kdelr2 Oxa1l Ivns1abp
Cxcl11 Urod Cltc Rpl39 Ramp2 Cdv3l1 Coq10a Enc1 Pnp Fstl1 Slain2 Vim Ldhal1 Trim63 Casq2 Mfap5 Polr2f Tspan12 Sec31a Fabp2 Csrp3 Plec Mtus1 Poglut3 Cox5a
Ndufb11 Hspb8 Nptxr Tuba1b Phlda1 Nedd4 Rpl12 Scn4a Dennd5a Pcca Lum Atp5pb Fhl1 Eif4a1 Sh2d3c Fkbp1a Slc25a3 Tarbp2 Gadd45a Bri3 Depp1 Calm3 Ndrg4 Kmt5a Popdc2
Ptcd3 Ckap5 Zfp36 Anxa1 Mpst Tnf Inhbe P4hb Mmp2 Bola3 Rps15 Resf1 Atp5mf Esam Col4a1 Tns1 Atp1b1 Obscn Sptbn1 Scn7a Vps51 Herpud1 Ca3 Micos10 Chd4
C1qc Eif3h Txn1 Sltm Slpi Dsp Akr1c14 Tie1 Pbld1 Adamts1 Idh3g Sesn1 Cav1 Hipk1 Alpk3 Ppfibp1 Mdh2 Rtl8a Lyve1 Anxa5 Atf3 Col6a1 Furin Ppp1cc Nid2
Bzw2 Os9 Adprhl1 Mrps5 Slu7

Down-regulated or lower (320):
Aasdhppt, Abcb10, Acaa2, Acadl, Acads, Acadvl, Acat1, Acot13, Acss2, Adsl, Akap17a, Alas2, Aldh6a1, Amfr, Anapc11, Ankfy1, Apoo, Araf, Arl8b, Atp5f1a, Atp5f1c, Atp5f1d, Atp5mc1, Atp6v1c1, Bach1,
Bag1, Bcap31, Bckdk, Bfar, Bmal1, Bnip3l, Bsg, Btbd1, Btf3, C18h18orf32, C1h19orf12, Calm2, Cavin1, Cavin2, Cavin3, Ccnd2, Ccni, Cct2, Cd1d1, Cd74, Cdc5l, Cggbp1, Chordc1, Chpt1, Churc1,
Cisd1, Ckm, Clic4, Clpx, Clta, Clu, Coa5, Col6a3, Copb2, Cops6, Cops9, Cox18, Cox6a2, Cox7a2l, Cox7b, Cox8b, Cpd, Cpne3, Cpt1b, Crat, Cryab, Cs, Csde1, Cul3, Cxcl12,
Cyb5b, Cycs, Dcakd, Dcn, Ddx6, Decr1, Dkk3, Dlc1, Doc2g, Dram2, Dusp3, Dync1i2, Echdc2, Eef1b2, Eef1g, Eif2s1, Eif2s2, Eif5, Eln, Esd, Etfb, Fabp4, Fam120a, Fam162a, Fbxo9,
Fermt2, Fhl2, Fitm2, Foxa3, Gars1, Gbe1, Gda, Gja1, Glrx3, Gnb1, Gpcpd1, Guk1, Habp4, Hadh, Hbs1l, Hcfc1r1, Hhatl, Hk1, Hmg20b, Hmgb1, Hmgn1, Hprt1, Hrc, Hspa5, Hspa8,
Hspe1, Htra3, Hypk, Ibsp, Id3, Igfbp3, Igfbp5, Immt, Irf7, Itga7, Ivd, Kank1, Kansl3, Kcnk3, Kcnt1, Khk, Kpna3, Krcc1, Lama4, Lamtor2, Ldaf1, Ldhb, Ldhd, Lgals1, Lgals3bp,
Lman1, LOC685548, LOC690109, Lsm14a, Macrod1, Mfge8, Mfn2, Mgp, Mims1, Mkrn1, Mpc1, Mrfap1, Mrpl28, Mrpl41, Mrpl45, Mrpl53, Mrps16, Mrps28, Mrps35, Mrps7, Mtch2, Mybpc3, Myl3, Mylk3, Nap1l4,
Napa, Ndufa5, Ndufb8, Ndufs2, Ndufs6, Ndufv2, Nexn, Cbfb, Nit1, Nme2, Nudt3, Oxnad1, Oxsr1, Pacc1, Pacsin2, Papss1, Pcbp1, Pccb, Pde4dip, Pde6d, Pgap6, Pgk1, Phldb1, Pitpnb, Pkig,
Plbd1, Plekhf1, Pln, Plpp3, Pmvk, Pnpla2, Pnrc1, Podxl, Ppp1r14c, Ppp1r9b, Ppp2cb, Prph, Prpsap2, Psenen, Psma4, Psma5, Psmb4, Psmc2, Psmd13, Ptgr2, Pth2r, Ptpn11, Pts, Puf60, Pxmp2,
Pyroxd2, Qki, R3hdm2, Rab3a, Ran, Rd3l, Rere, Rhot1, Rnf10, Rnf7, Rpl23, Rpl32, Rpl35a, Rpp14, Rps10, Rps11, Rps3a, Rps8, Rrm1, Rrp7a, Rsad2, RT1-Da, S100a16, Samm50, Scp2,
Sdhb, Sdhd, Selenof, Selenow, Septin2, Sert1, Sgcb, Sh3bgr, Shb, Slc12a7, Slc25a36, Slc25a4, Slc35f5, Slc38a2, Sln, Smad5, Snw1, Snx3, Sorbs1, Sox18, Sparc, St3gal6, Stard7, Suclg1, Swi5,
Tagln, Tatdn2, Tbca, Tcp11l2, Tfam, Timm10, Tjp1, Tm9sf2, Tmcc2, Tmem126a, Tmem147, Tmem204, Tmem256, Tmem38a, Tmod1, Tnni3, Tomm20, Tpm1, Tpm2, Tppp3, Tram1, Trap1, Trim72, Tsen15, Tspan3,
Tubb4b, Ube2b, Ube2g1, Ube2g2, Ube2j2, Ube2l3, Ubl3, Usf2, Vmp1, Wdr1, Ybx1, Ybx3, Ywhag, Ywhah, Zc3h15-ps3, Zeb1, Zfand6, Zfp330, Zfp36l1, Zfp638
